Gene list: Rnaseq Alzheimer Disease Patients GSE53697 1
Species: Homo sapiens
Database: Enrichr library RNAseq Automatic GEO Signatures Human
Study: GSE53697
Set type: genes differentially expressed between conditions of a GEO RNA-seq study

Up-regulated or higher (250):
ABCB5, ABCC11, ABCG5, AC019181.3, AC069063.2, AC090498.1, AC116050.1, AC129778.2, ADGRE4P, ADH6, AGT, AHCYL1, AIF1L, AKAP19, AMY1A, ANGPT1, ANTXR1, ANXA4, APLNR, APOM, AQP1, AQP4, ARRDC4, ARSI, ATL3,
B3GAT2, BARD1, BECN1P2, BHLHE41, C1orf141, C1orf198, C1QTNF5, C21orf91, C4B, CCDC197, CCDC54, CCL2, CD109, CD44, CEP78, CHMP4C, CHST6, CHST9, CIB2, CLCA2, CLDN11, CLDND1, CLEC9A, CLIC4, CMTM5,
CNTNAP3, CNTNAP3B, COL4A5, COL4A6, CRISPLD1, CTC-287O8.1, CTC-295J13.3, CTC-360J11.4, CTC-454I21.3, CTD-2026D20.3, CTD-2517O10.5, CX3CR1, CYB5R2, DDR1, DDX53, DNAAF19, DNAJC22, DPRXP3, DPYSL3, DRC12, DSC2, EDA2R, EEF1A1P19, EIF4A2P2, ELOVL1,
ENO4, ERCC6L, ERLN, ERMN, EVI2A, FADS1, FADS2, FAM107B, FAM181B, FAM187A, FAM218A, FCGR1A, FFAR1, FLNC, FMO4, FOLH1, FOXI3, FSHR, FUT4, FZD5, GAB1, GALNT15, GATM, GFAP, GLTP,
GLUD1P3, GMPR, GPRC5B, GSTM5, GSTZ1, GTF2H2C_2, GYG2, HS3ST3A1, IFNK, IGSF6, IL13RA1, IL17RD, ILF2P1, IRAK4, ITGA2, KCNN3, LIMK2, LINC03042, LIPA, LITAF, LIX1, LRIG1, LRRC37BP1, LRRC8E, LTB4R,
MAOB, MARCHF3, MASP1, MBOAT2, MMP11, MSH5, MTHFD1P1, MTND1P8, MTND4P16, MTND4P26, MYBPC1, MYOZ1, NANOGNBP2, NPC1, OIP5, OLR1, OR7E38P, OR9A2, PABPC3, PCDHA9, PDLIM3, PHGDH, PI16, PIRT, PLD4,
PLG, PLP1, PMP2, PMP22, PPP2R3A, PRDX6, QKI, RASL12, RCAN3, RDH5, RDM1, REEP3, RHCE, RNASE1, RP1-22N22.1, RP1-34L19.1, RP1-49C23.1, RP1-7G5.5, RP11-1070A24.1, RP11-115A14.1, RP11-156P1.2, RP11-15J10.8, RP11-178C3.6, RP11-220I1.4, RP11-266L9.6,
RP11-267C16.2, RP11-272L13.4, RP11-316K19.3, RP11-390G14.1, RP11-3K24.3, RP11-453E17.4, RP11-458I7.1, RP11-493E3.1, RP11-508N12.3, RP11-526D8.7, RP11-57B24.2, RP11-603K19.1, RP11-613F22.6, RP11-62J1.3, RP11-632K20.2, RP11-640N20.6, RP11-864J10.2, RP11-95J11.1, RP5-827A12.2, RP5-966M1.7, RPL5P27, RPL7P52, RPL9P32, RWDD4P1, S100B,
SCD, SEPTIN10, SEPTIN2, SFXN2, SLC25A14P1, SLC44A1, SMAD9, SMC1B, SNX2P2, SOFU1, SOWAHC, SP7, SPARC, SPTLC2, SPX, SSPN, STRADB, SUGT1P1, SULT1C4, SYS1-DBNDD2, SYT15, TEX13C, TGFBR1, TJP2, TLR10,
TMC1, TMEM125, TMEM144, TMEM235, TMEM255A, TMEM265, TMTC2, TNC, TRIM59, U2AF1, UGT8, ULK4P2, UNGP3, VN1R107P, VSTM1, VWA3B, VWA5A, WDR49, WLS, YBEY, YTHDF1, ZBED8, ZFP57, ZIC4, ZNF33CP

Down-regulated or lower (250):
KCNT2, PPP1R13B, PSPC1, CD3G, HIVEP1, SACK1A, TRIR, SSTR1, RILP, FAM13A, BRINP2, LY6E, SLC66A2, PABPN1, TMEM132D, PXDNL, SORBS2, PNOC, SDCBP2, NPR3, ANKRD20A7P, TINAG, PPP1R12C, COL11A1, MSL3,
DGKZ, SERF1B, GUK1, DSCAM, FKBP2, PLLP, DDRGK1, RNF133, GRIK1, LILRA6, ZNF354B, RP11-382N13.3, CRIP2, TPM4, NANOS3, SMIM45, RPS3AP23, SULF2, ANTKMT, YJEFN3, ISY1-RAB43, GALNT9, DAB1, MAEA, ALDH4A1,
RP11-195E2.2, RGPD8, UQCRFS1P1, MT-CO3, CA4, TCEAL3, NUDT4P2, AK4P1, HSD11B1, C4B_2, AC145212.1, KCNIP3, ASAP1, MSL3B, PROSER2, AKAP9, TNIP1, COL5A3, HCG4P5, MEIS3, AC241585.1, MMP24, ROCK1P1, PTPN1, CHST10,
SMCO4, MGAM2, GALNT18, TRGC2, FAM133CP, CHD6, RP11-403I13.10, PTGS2, WNT10B, RP11-359H18.2, DIO3, CFAP119, PACRG, APOBEC3A, DIAPH2, GDF5-AS1, CH17-53B9.2, KIAA1217, CHST8, MAPK11, WDR18, CD177, PRSS36, GUSBP5, BICC1,
PPP1R1B, MCM10, RP11-574M7.1, PDHA1, ADAM19, VTI1A, WRNIP1, GOLGB1, SNAPC5P1, BSG, VWA7, SHD, PBX4, HCFC1R1, CH17-431G21.1, TMOD1, LRP8, STK32C, OLFM4, PDE2A, GRK5, CTD-3138B18.4, ANKRD2, TTYH3, FAM174B,
TNNT1, ING2, CD163L1, SMN2, SAT2, TMEM129, MT-CO1, SSTR4, PDZRN3, CST7, USP24, MIA3, GRHL1, RP11-38O23.4, CA11, KIF26B, SPG7, IL34, VN1R20P, BYSL, MELK, MAST4, TRIM26, GSTK1, TAFA5,
ELFN1, POLR1H, GCOM1, STX3, TRABD2B, CNTN3, KNCN, STYXL2, FREM2, TMEM38A, PPP1R15A, GTF3C1, FREM3, PADI4, LAMB1, TEDC2, ZFAT, TRPV2, ARL6IP4, ADAP1, ATP7B, PSMB10, AC108938.5, AC127070.1, PLXNA2,
NDUFB11, SEMA4A, SLC24A3, BP-2171C21.5, SLC25A25, SLC25A6, PLCXD1, RP11-1319K7.1, RTN4RL1, FBXO44, CTNNAL1, UBXN6, NPTX2, RPA4, MT-CO2, XYLT1, FRMPD2B, GPR162, SUPT3H, MRC1, NT5C3B, STRA6, CTSK, RAD51AP2, ADGRB2,
PTPRM, AC011043.1, NUDT4B, RPH3AL, COX7A1, DUSP5, ZSCAN12P1, AFAP1, RP11-378G13.2, DAW1, SERF1A, MGAM, PDZD2, ADAMTS15, SYNE1, SMARCD3, ITGA9, OVOL2, RTN2, HSFX1, C2CD4C, GLDC, CENPV, RFTN1, CUX2,
UMODL1, MMP9, TMEM92, ARID4A, VIPR2, SHMT2, CDK16, RP13-198D9.4, TP53I11, RP11-244E17.1, CD24, PCDH15, MYO1B, TBC1D22B, PHLDB2, RP11-47G11.2, EOLA1, SMCO2, TAMALIN, GOLGA8IP, KCTD17, IGSF10, TSPYL2, AC010970.2, LRRFIP1
